Set: CPC006 HT29 6H-hdac6 inhibitor isox-10.0
Species: Homo sapiens
Database: Enrichr library LINCS L1000 Chem Pert
Set type: genes differentially expressed after treatment with a drug or compound
Resource: https://clue.io/

Up-regulated or higher (193):
ABR, ACADL, ACOX1, ACTN2, ADD3, ADH5, ADIPOR1, AKAP1, AKAP10, AKR1C2, AKR1C3, ALAD, ALAS1, ALDH7A1, ALG8, ANGPTL2, ANGPTL4, ANKRA2, AOC3, APBA1, APIP, APOE, APOOL, ARHGAP11A, ARHGAP28,
ARHGDIA, ARHGEF18, ARIH1, ARL4C, ASCC3, ASIP, ATF4, ATF5, ATP6V0A2, ATXN2L, AURKB, BABAM2, BAP1, BAX, BBIP1, BCL6, BEST2, BFSP2, BIRC2, BMP10, BNIP3, C11orf71, C1orf35, C1QL1, C3orf36,
C6orf120, C9ORF38, CA12, CA14, CA5BP1, CACNA1D, CAPN9, CAPZB, CASQ2, CAT, CCDC144A, CCDC59, CCN1, CCNA1, CCNA2, CCND2, CCNL1, CCR1, CD200, CD3E, CD8B, CDC20, CDK13, CDKN2A, CEACAM3,
CEP68, CEP72, CEP85, CHRDL1, CLDN15, CLEC16A, CLU, COL18A1, COL6A3, COPS7B, COPS8, CPN2, CPNE6, CREBL2, CREG1, CRH, CRISP1, CTBP1, CTNNA1, CYP51A1, DAG1, DCLK1, DDX42, DDX52, DECR2,
DGCR8, DHRS12, DMTN, DMWD, DNAH3, DNASE1L3, DNMT3L, DST, DTX2, DUSP1, EDA, ELK1, EMG1, ENSA, EPOR, ETV2, EXOC7, FAM182B, FBXL14, FBXO24, FEN1, FERMT2, FGF23, FHOD3, FOSL2,
FOXN3, FOXO4, FZR1, GABBR1, GADD45A, GBE1, GHR, GNAI3, GNAQ, GRK6, GTF2H3, H2AX, HADHB, HERC6, HFE, HIGD1B, HLA-C, HLA-F-AS1, IGFBP1, IGHM, IMP4, ISOC1, ITGA10, KIR3DL1, KIT,
LAMA3, LILRB3, LMF2, MACROH2A1, MAP3K4, MBTPS1, MCOLN1, MIA2, MPIG6B, NOTCH1, NRG2, NSG2, PATJ, PLPBP, PLS1, PLXNA1, POGLUT2, PPIG, PRCP, PROM1, PROS1, PSEN1, PTPN12, RFPL2, RIPOR1,
RMC1, SDHAF3, SLC14A2, SLC35F6, STK10, STX1A, TAF7L, TAF9B, TEDC2, TEF, TJP1, TLL2, TRIM13, TRIM2, VCAM1, VWA7, ZNF451, ZNF586

Down-regulated or lower (142):
- AASDHPPT (aminoadipate-semialdehyde dehydrogenase-phosphopantetheinyl transferase)
- ABCF2 (ATP binding cassette subfamily F member 2)
- ACKR1 (atypical chemokine receptor 1 (Duffy blood group))
- ACTR2 (actin related protein 2)
- ADAM11 (ADAM metallopeptidase domain 11)
- ADCY2 (adenylate cyclase 2)
- ADD3 (adducin 3)
- ADM (adrenomedullin)
- ADRB3 (adrenoceptor beta 3)
- AK4 (adenylate kinase 4)
- AKR1C1 (aldo-keto reductase family 1 member C1)
- ALX3 (ALX homeobox 3)
- ARHGAP25 (Rho GTPase activating protein 25)
- ARHGAP26 (Rho GTPase activating protein 26)
- ASGR1 (asialoglycoprotein receptor 1)
- ASMT (acetylserotonin O-methyltransferase)
- ATP6V1E1 (ATPase H+ transporting V1 subunit E1)
- ATXN1 (ataxin 1)
- AURKA (aurora kinase A)
- B3GALT1 (beta-1,3-galactosyltransferase 1)
- BAHCC1 (BAH domain and coiled-coil containing 1)
- BBIP1 (BBSome interacting protein 1)
- BBS4 (Bardet-Biedl syndrome 4)
- BECN1 (beclin 1)
- BMP4 (bone morphogenetic protein 4)
- CACNA1I (calcium voltage-gated channel subunit alpha1 I)
- CASP10 (caspase 10)
- CBS (cystathionine beta-synthase)
- CCNH (cyclin H)
- CD6 (CD6 molecule)
- CDC42EP2 (CDC42 effector protein 2)
- CDHR1 (cadherin related family member 1)
- CDKN1C (cyclin dependent kinase inhibitor 1C)
- CDV3 (CDV3 homolog)
- CDX1 (caudal type homeobox 1)
- CEP43 (centrosomal protein 43)
- CEP57 (centrosomal protein 57)
- CGA (glycoprotein hormones, alpha polypeptide)
- CHD3 (chromodomain helicase DNA binding protein 3)
- CHL1 (cell adhesion molecule L1 like)
- CISD1 (CDGSH iron sulfur domain 1)
- CLDN7 (claudin 7)
- CLIP1 (CAP-Gly domain containing linker protein 1)
- CMKLR1 (chemerin chemokine-like receptor 1)
- COA1 (cytochrome c oxidase assembly factor 1)
- COL6A1 (collagen type VI alpha 1 chain)
- COLQ (collagen like tail subunit of asymmetric acetylcholinesterase)
- CRIM1 (cysteine rich transmembrane BMP regulator 1)
- CROCC (ciliary rootlet coiled-coil, rootletin)
- CSPG5 (chondroitin sulfate proteoglycan 5)
- CTSB (cathepsin B)
- CUL9 (cullin 9)
- CYP2A7P1 (cytochrome P450 family 2 subfamily A member 7 pseudogene 1)
- CYTH1 (cytohesin 1)
- DAXX (death domain associated protein)
- DCAF8 (DDB1 and CUL4 associated factor 8)
- DCLK2 (doublecortin like kinase 2)
- DDX3X (DEAD-box helicase 3 X-linked)
- DKK3 (dickkopf Wnt signaling pathway inhibitor 3)
- DMAC2L (distal membrane arm assembly component 2 like)
- DNAJC4 (DnaJ heat shock protein family (Hsp40) member C4)
- DNM2 (dynamin 2)
- DPH5 (diphthamide biosynthesis 5)
- DPP6 (dipeptidyl peptidase like 6)
- DSP (desmoplakin)
- EIF2B1 (eukaryotic translation initiation factor 2B subunit alpha)
- ELAVL1 (ELAV like RNA binding protein 1)
- ELK4 (ETS transcription factor ELK4)
- EPHA3 (EPH receptor A3)
- EPHA4 (EPH receptor A4)
- EPO (erythropoietin)
- ERLIN1 (ER lipid raft associated 1)
- EVI2B (ecotropic viral integration site 2B)
- EXOSC4 (exosome component 4)
- FAM149B1 (family with sequence similarity 149 member B1)
- FAM153A (family with sequence similarity 153 member A)
- FBN1 (fibrillin 1)
- FBXO28 (F-box protein 28)
- FBXO42 (F-box protein 42)
- FERMT2 (FERM domain containing kindlin 2)
- FGA (fibrinogen alpha chain)
- FGFR2 (fibroblast growth factor receptor 2)
- FHL1 (four and a half LIM domains 1)
- FHL2 (four and a half LIM domains 2)
- FKBP1A (FKBP prolyl isomerase 1A)
- FXYD7 (FXYD domain containing ion transport regulator 7)
- GABRP (gamma-aminobutyric acid type A receptor subunit pi)
- GAL (galanin and GMAP prepropeptide)
- GBX1 (gastrulation brain homeobox 1)
- GDI2 (GDP dissociation inhibitor 2)
- GHITM (growth hormone inducible transmembrane protein)
- GNG11 (G protein subunit gamma 11)
- GOLPH3 (golgi phosphoprotein 3)
- GOSR2 (golgi SNAP receptor complex member 2)
- GPR137 (G protein-coupled receptor 137)
- H3C8 (H3 clustered histone 8)
- HFE (homeostatic iron regulator)
- HILPDA (hypoxia inducible lipid droplet associated)
- HINT1 (histidine triad nucleotide binding protein 1)
- HLA-DRA (major histocompatibility complex, class II, DR alpha)
- HUS1 (HUS1 checkpoint clamp component)
- IFNA2 (interferon alpha 2)
- IL16 (interleukin 16)
- JMJD6 (jumonji domain containing 6, arginine demethylase and lysine hydroxylase)
- KCNA6 (potassium voltage-gated channel subfamily A member 6)
- KCND3 (potassium voltage-gated channel subfamily D member 3)
- KLF3-AS1 (KLF3 antisense RNA 1)
- KRT4 (keratin 4)
- LILRB3 (leukocyte immunoglobulin like receptor B3)
- LIPA (lipase A, lysosomal acid type)
- METRN (meteorin, glial cell differentiation regulator)
- MNAT1 (MNAT1 component of CDK activating kinase)
- NALF1 (NALCN channel auxiliary factor 1)
- NCK2 (NCK adaptor protein 2)
- NIPSNAP1 (nipsnap homolog 1)
- NOS3 (nitric oxide synthase 3)
- NRP2 (neuropilin 2)
- NUS1P3 (NUS1 pseudogene 3)
- NUSAP1 (nucleolar and spindle associated protein 1)
- OR7C1 (olfactory receptor family 7 subfamily C member 1)
- PCM1 (pericentriolar material 1)
- PPM1H (protein phosphatase, Mg2+/Mn2+ dependent 1H)
- PRR15L (proline rich 15 like)
- PSMD10 (proteasome 26S subunit, non-ATPase 10)
- RAC2 (Rac family small GTPase 2)
- RBM6 (RNA binding motif protein 6)
- RECK (reversion inducing cysteine rich protein with kazal motifs)
- RFX5 (regulatory factor X5)
- RPN1 (ribophorin I)
- RUVBL1 (RuvB like AAA ATPase 1)
- SH3BP5 (SH3 domain binding protein 5)
- SMNDC1 (survival motor neuron domain containing 1)
- SPTAN1 (spectrin alpha, non-erythrocytic 1)
- STAT5B (signal transducer and activator of transcription 5B)
- TMCO1 (transmembrane and coiled-coil domains 1)
- TMEM8B (transmembrane protein 8B)
- TNPO2 (transportin 2)
- TUBB6 (tubulin beta 6 class V)
- UBE2L6 (ubiquitin conjugating enzyme E2 L6)
- USP14 (ubiquitin specific peptidase 14)
- VAV3 (vav guanine nucleotide exchange factor 3)
- VPS72 (vacuolar protein sorting 72 homolog)
